# GSE235390 4 V 0 LURBINECTEDIN HUMAN

Organism: Homo sapiens
Source: Enrichr library RummaGEO DrugPerturbations 2025
Set type: genes differentially expressed after treatment with a drug or compound
Resource: https://rummageo.com/

Up-regulated or higher (747):
STAT1, S100A13, RNF130, RPS3, HAGH, MCEMP1, CDK5RAP3, CREG1, KCTD15, IDO2, C11orf96, AIM2, MIB2, SULT1C4, EYA1, CCHCR1, APP, BTN3A3, RPL23A, ISCU, DDIT4, MATK, TOR3A, LAGE3, UNC93B1,
AKT1, RPL37, STAT3, RER1, CIMAP1B, HNRNPA2B1, PMAIP1, H2BC26, XIRP1, TMEM205, USF2, GABBR1, PNKD, LPCAT3, GBP1, PDAP1, RPS8, SZRD1, CYB5D2, YIPF1, TMEM80, TMSB10, ENSA, RDH5, LYPD5,
CMC2, ANP32B, ANXA5, CD55, DGCR6L, HLA-B, COX8A, MCM7, FOSB, BACC1, SPNS3, TALDO1, GDF15, NOTUM, MSL3, CDKN1C, STAMBP, DLX2, ARHGAP28, RPS16, GKN1, JTB, ZDHHC4, IL10RB, MRPL51,
PPP1R3F, RPS2, STYXL1, ENO1, PRRX1, PSENEN, H2AC11, DYNLL1, RSRP1, SEC61B, PPP1R12C, AGPAT3, ITGAL, NPRL2, ZNG1B, RPL30, LAPTM4A, HEXA, ICAM4, SLCO4A1, RPL21, TSPOAP1, SOCS1, C1QBP, BPNT2,
MTHFD2, RAB26, CNTFR, NCR3, KARS1, RPL14, POLR2G, SLC75A1, KLF2, MLST8, FAM43A, MRPL52, CGB3, MARCKSL1, PAM16, LOC102724560, SH3KBP1, FDX2, GZMA, MRPS6, DYNLT1, XRCC6, RHOT2, SLC31A2, AIRE,
ERP44, RPL19, MAFA, PRPF31, MIEN1, IFT52, TCFL5, TCTA, TNNC1, FAM120A, LONP1, TSC22D3, CPT1B, SIVA1, TMCO1, EIF1, IER2, TMBIM1, RFNG, PSME1, SPCS2, MARS1, NENF, ATP6V0B, MICOS10,
HTATIP2, MAZ, PIGX, H3-3B, DRAP1, HSH2D, FCRLB, EMC3, WDR83OS, BST2, GBP5, RPS27, MZT2B, ATP5MG, NEMP2, SPTBN5, NDUFAF8, ALDH9A1, PPFIA4, CBLN3, RNF181, UBE2E1, PFDN6, STMP1, TRIM69,
ENHO, ZSWIM7, ITGA7, TYK2, FAM222A, MTG1, HSPA2, ZBTB32, RPL37A, CLNS1A, BUD31, MORF4L1, NDUFA2, RPL35A, ATP5PD, STX10, DPM3, TRAF7, KCTD13, SPCS1, SYT12, TXNDC5, COX17, ABCD4, TXN2,
HNRNPC, SLC25A40, TNF, LRPAP1, SHMT2, LMAN2, TXNL4A, BBIP1, FOS, ARL6IP4, VMA22, MCRIP2, SNRPB, UXS1, TIMM17B, PSMB9, MAMDC4, UBA52, EIF4G2, PPIE, UBAC2, RPL12, YWHAQ, CHMP4B, RPL3,
FBXO6, COMMD4, RTN3, RPS13, CCDC124, PCBP2, HSPB7, PTTG1IP, MAN2A2, NDUFB3, PDZD4, ASNS, S100A6, EIF2D, TEX54, COPZ1, B2M, TSLIG1, RPS11, HDAC1, IL2RA, ETFA, TMA7, CACNG6, TNFSF13B,
FCRLA, CD19, PRDX5, BTN3A1, ATRAID, ADM, GMPR2, HLA-E, IL36B, CYBA, CHCHD2, ATP5MK, CXCL8, APH1A, XKR6, NDUFB10, LYZ, CCDC136, ZNF358, SCO1, H2AC12, TAFAZZIN, RASD1, TNFSF10, SERPINE1,
BMAL2, GZMB, IFT20, PRDX2, PEA15, RPS18, APRT, ADGRG5, RPS17, FAM234B, AZU1, KLF4, CLEC4E, WDR45B, TKFC, DCTD, RPLP1, RILPL2, HMG20B, GZMM, PARP6, NKPD1, CATSPER1, PRKCB, AK2,
SSNA1, ERLIN1, GBP2, GPAA1, RPL35, COA3, CTNNA1, SERINC3, LSM6, COMT, NFE2L3, MUC1, CTLA4, RPL4, AARS1, TMBIM6, RPS15A, FAM50A, PNCK, SLC38A5, BLOC1S1, NABP2, WARS1, MTLN, GPT2,
LTB, STX16, MFSD12, C20orf204, COX14, PET100, RPN1, GNG5, GADD45G, ZNRF2, EDF1, NAPRT, COQ5, SBF1, DDOST, ARMH1, NUP210L, UQCRH, SSRP1, ENTPD4, TMEM116, GPR108, GDE1, RPS9, MBTPS1,
PHLDA2, TPTEP2-CSNK1E, NEK4, CALHM6, GRIPAP1, GADD45B, NDUFB11, RPS6, ICAM5, IRF7, HINT2, NSMAF, H2AZ1, SNU13, FOXD1, C1QTNF12, EXOC3L4, LARS1, TRAPPC6A, DNAI1, SUN2, PTMA, CTHRC1, TAGLN3, SORT1,
PLPBP, IRF4, SYT7, SFT2D3, MAF1, RAB13, BAG1, CNIH1, PYCR1, IFI35, CXCL3, RCN1, EIF1B, ATP1B3, UBXN6, LSM7, FLOT1, SLC1A5, FUNDC2, HMGB2, TMEM258, SMCO4, BRK1, CDK2, HLA-A,
SERPING1, PGAM4, HDAC6, RPL18A, NPPC, MRPL13, PLEKHG5, LGALS3, ATP1A4, H2BC18, SPPL2A, H3C13, TAGLN2, LAG3, RNASEH1, RABAC1, YARS1, TMEM147, VTI1B, FTL, PGGHG, SMARCD3, WDR54, EEF1D, CIB1,
RAB24, RPS27A, SEC14L2, REX1BD, CCDC69, SUMF2, METTL26, SLC50A1, SELENOF, AHCYL1, RPN2, SF3B5, ATP5MJ, RPL32, SECTM1, PABIR2, PARK7, LSM4, LYRM1, ZCWPW1, SNAPC5, LTAP1, NFE2L1, ATP6V0E1, TMEM230,
FGL2, TMEM38B, RTF2, CCNI, TMEM218, DAZAP1, TMEM35B, TULP2, HLA-C, RND1, SMDT1, MYDGF, RPLP0, GBP4, SAE1, CAMK2N1, SKIDA1, HMGN1, RHOA, RPS10, OSR2, RPL36, PLK2, UGP2, SLC51B,
TMEM59, SAT2, OLIG2, SLC10A1, KPTN, PABPC1, VAMP5, SLC35D2, FAU, TSSK2, CDC26, CPNE1, HELB, TEX22, SLC6A8, LOC102724023, IFNG, NAGPA, LETMD1, TMEM43, SEPTIN1, TBC1D5, BUD23, C1R, PRSS8,
TBCA, POLG2, TIMELESS, ANAPC11, YBEY, CFB, KCNQ1, POLR2J, EMP1, SLC22A4, SNRPD2, GGT7, TMEM219, TMEM259, CTSA, HAPLN3, TSPYL2, COXFA4L2, XPOT, TSR2, C12orf57, RNF151, SEC14L3, VPS45, SCPEP1,
CD1B, FTH1, RPL29, HMGN4, PFDN5, RPL10A, OPLAH, PAXX, TMEM254, TMEM134, PSMA6, TXNDC12, RPS20, WNT10B, RNF103-CHMP3, INSL3, TMEM208, RPIA, HAX1, LEPROT, EMC7, PLEKHG4, MRPL33, DMAC2, POLR1B,
RPS5, CNPY3, SYPL1, BATF3, TSPAN17, H2AX, SMIM7, ITGB7, ZAP70, CYP21A2, HYPK, TOMM7, YBX1, PRSS53, POLR2E, APOL1, METTL9, POLR2F, MYL6B, PAFAH1B3, CD53, DMTN, PDE3A, RRAD, RPS12,
H2AZ2, RPL6, AOC2, IER3, BSND, IGFLR1, SLX1A, CD86, C1S, RPL27A, RPL13A, CACNA2D2, CD96, KRTCAP2, DHRSX, COX4I1, CIMIP2A, CD72, GCH1, CD63, HSBP1, ENO2, SNAI1, GNG8, IDS,
C4B_2, DGUOK, NDUFS6, SLC7A5, ZFYVE19, LMAN2L, MRPL53, CXCL2, NDUFA3, POLE4, L1CAM, TIMMDC1, TUBE1, CIAO2B, CSTB, SLC2A3, BIN1, CNRIP1, DHPS, CANX, STAT2, LILRA1, HMGA1, ENO3, FKBP4,
ERP29, H4C15, AAMP, SNRPC, ALDH2, MEMO1, H2BC9, COX7C, SLC14A2, NETO2, UBE2S, PLD3, NHLH1, PLGRKT, TMT1B, CDHR5, CCDC57, SPPL2B, COX6A1, RABL6, FCER2, NRARP, RANGRF, SCO2, H3C7,
ISG20, RPL15, IL7, TMED4, PTPMT1, CCL20, GPX4, SNF8, SURF4, C1RL, UBE2L6, BTN3A2, COL11A2, TMEM50A, PLCH2, SLC39A7, OS9, RPL39, MAD2L2, PLAAT4, HEXD, NLRC3, S100P, FBXO2, SLC6A12,
LAP3, RPL18, MEST, PGAP1, RPS23, LBR, TMEM216, HMGN2, CARMIL2, CNPY2, PIR, CKS1B, UFD1, DIPK1B, LYRM4, CDKN2D, PSME2, UCKL1, SWI5, ORAI2, H2BC4, SSU72, LAMTOR4, RFLNB, ARC,
LGALS3BP, TNFRSF25, RPS3A, ATP8B2, PSMB8, RPS19, HLA-F, NLRC5, NDUFS7, ANAPC16, CTDNEP1, CRTAP, CALCOCO2, UBL5, NAXD, SCRIB, MACROH2A1, ELOB, GET3, APOO, ANKRD22, PCBD2, OAF, SEMA4D, DUS1L,
CYP3A7-CYP3A51P, FUCA2, SKP1, EEF1A1, CERS6, CCNB1IP1, ARPC3, R3HDM2, SLAMF7, EFNB2, HEMK1, PTP4A2, TRMT112, AGA, CLSTN3, RPS21, UBB, PHGDH, SEC11A, RPL41, ZDHHC3, EIF4EBP1

Down-regulated or lower (1874):
C19orf47, OTUD4, DUSP8, FJX1, CCDC43, VPS33B, TTLL4, MNS1, COQ10B, POLR3E, ARSI, SGMS2, SERPINB8, HELZ, RELA, ANKFY1, MAP7D1, TRIM47, PHRF1, THAP1, FKBPL, IQSEC1, ARMC5, SNRNP40, USP7,
DUSP11, CKAP5, NFYA, CABLES1, BTF3L4, AAR2, EEF2K, USP22, RAB42, MIDEAS, LRCH1, DUSP10, TANC2, ACTRT3, ZNF324, DUSP4, ZBTB4, MTG2, CYTH2, ATP10D, NAB2, TJP1, POLR3B, RNF111, BTBD10,
TANK, IGHMBP2, ZNF16, CARMIL1, DAPK3, KLHDC8B, ZNF622, FGD6, ELMO1, TRAF3IP2, ARHGEF10L, TFCP2, RBM15, MAML2, SMIM12, FRMD4B, SYNRG, C5AR1, FBXW7, GABPB1, ZNF410, EIF3A, MARK2, SLC25A44, NUDT18,
STXBP5, SDHAF1, TREM1, ST3GAL1, GLCE, FTO, DHX8, ZNF57, BRF1, SH3PXD2A, BRPF3, METTL13, ELP3, GTF3C2, RBPMS2, CDAN1, TBC1D2, RASSF3, PTCD1, SAMTOR, MIA3, FBXL5, ZNF335, GIGYF2, FAM219A,
BUD13, GPATCH3, ASB8, CFAP45, AP5B1, PSMD5, KMT2E, NIPBL, ELOF1, TTI1, TRANK1, RNF168, TMEM150C, SMARCAD1, ZNF512B, UCK2, C8orf76, SMCR8, USP51, INTS7, RHOBTB2, CPEB1, GPRC5A, ADO, RRS1,
RPRD2, AEBP2, BET1L, SCAPER, ZC3HC1, ARID5B, WDR82, RAB32, GPRIN3, PRRC2C, ZNF609, ARHGEF35, PINX1, ARHGAP10, ZNF526, BRD1, NAV1, SUFU, PLAA, NAA15, SEPSECS, RBM7, PSD4, BPTF, NSUN4,
RETREG3, TNKS, TRIM62, ZFP36L2, SNX18, PSMD11, TRIM32, SNRNP35, RCOR1, GCC1, IFI16, CBL, ITPRIP, SHC1, SEC22A, RFWD3, POM121C, STK17A, TOPORS, SAP130, PCIF1, P2RY2, EXOC1, PRAG1, CEBPZ,
BIN3, GEMIN4, FARSA, CCDC97, NEDD9, DNTTIP2, ITPRIPL1, ARHGEF5, RIC1, MIMS1, TRMT1L, DOK1, MAPK14, GUCD1, CNOT2, MRPL58, SPATA13, AK8, PWWP2B, NMD3, WDCP, MITF, ANXA9, ATXN2, NAA80,
CCDC32, RHOG, EHD4, RIN3, TMEM132E, LRRC41, NOL7, JMJD4, TACO1, SIRAL1, PGA4, SETD2, FSAF1, PLEKHO2, USP36, RIGI, MINDY4, IL4R, INCENP, DDX6, PPP2R2A, FBXO45, CCDC6, S1PR2, FILIP1L,
RSPRY1, SRRM1, TFIP11, SLC46A2, IL17D, FAM222B, HBP1, ATG4C, FZR1, IKZF1, ZNF316, AURKA, MAP1S, GORASP2, CRACDL, AP4B1, TOM1L2, RALGDS, GPN2, CNOT12, TNFAIP8, HSD17B7, ZNF584, ATP2B1, SMAD4,
ABLIM3, WDR20, CNIH3, RPUSD1, CPTP, TUBG2, KAT6A, ADPRH, CANT1, BMAL1, PRCC, HROB, PPRC1, TIMM22, TRIM61, SURF6, FMO3, METTL16, ZC3H12C, RAB3A, TULP3, ZFHX3, MRPL45, COQ8A, YARS2,
MOCS3, RAB10, GON4L, WDR70, BAG5, NBPF1, WAPL, HNRNPF, GPKOW, SEC24D, CDC42EP2, FASTKD5, MFSD2A, GTF2E1, DNTTIP1, ZBED3, VEZF1, PHF12, RARS1, SUPV3L1, PARP12, RGPD1, MCMBP, TMEM74B, GPR55,
MRTFA, GZF1, TPRG1L, ARHGEF6, CENPO, FAM114A1, MEF2C, POGZ, CLIP2, SMIM3, NFE2L2, CDC73, PRDM1, SKI, PIK3R4, KDM4B, SH3BP5L, AMACR, DOLPP1, TRPS1, CDKAL1, BMP2K, ZNF35, CYTIP, FASN,
SERTAD2, ARRB1, UBOX5, TMEM37, BRD8, PRPF4, TIMM23, AFG3L2, USP42, ARMCX5, HERPUD2, BIRC6, MED14, CHAMP1, RPUSD4, SBNO1, SLX4, ALG2, TMCC3, ZNF469, LDLRAP1, ZSWIM1, ZSCAN32, MIEF2, GSPT2,
MEPCE, MGAT5, PDLIM4, AP1G1, PLXNA1, GPX3, SAMD4A, LYL1, SLC47A1, DCLRE1B, ARCN1, CBLL1, ELL, ALKBH1, GAS2L1, C1QL2, THAP8, TNFAIP1, TADA1, RIN2, EXOSC4, RANBP2, TERF2, ZNF583, FAM220A,
CORO2A, RNASE7, BORCS5, HIRA, PPIF, TCERG1, ZNF134, MAEA, BCAR3, NRBF2, ABT1, PSKH1, AKIRIN1, RRAGA, ABL2, HERPUD1, EP300, CSNK1A1, DIDO1, MYCBP2, MSH6, MRPL14, DCTN4, KLHDC2, ERAL1,
RNF144B, ANKMY2, CCNF, LIN9, TAF5L, ORC5, TRERF1, SENP2, SMAD6, POLR3C, ARID1B, CDPF1, SH3TC1, STK39, ZW10, BUB1, CCDC71, GNA11, MED29, BRIX1, DAG1, ATP5MF-PTCD1, R3HCC1, ZNF304, SYNE1,
FADD, SMARCE1, MCM6, HPS6, CHST15, SLBP, ALK, RNF139, RANBP10, SLU7, STARD8, SMAD1, CCDC137, NSMCE3, TFB1M, PITPNC1, CDC42SE1, GGA3, JDP2, LRRC74A, FHIP2A, NOAZFP, RMDN2, ATP6V1B2, LPCAT1,
PIP4P1, RPP14, METTL5, IFT70B, VCF1, GRAP, DFFB, SPTY2D1, VPS37B, ZFP91, IL21R, INAFM2, KDM1A, RPUSD2, STARD7, DUSP14, UTP25, PDE4DIP, RNF114, CDK13, LIN37, GPATCH1, HEYL, AHNAK2, EIF4E2,
FBXO33, EEPD1, CPSF7, GOSR1, ZHX2, WNK1, RDH14, AFG2B, MFHAS1, AMPD2, CSNK1G1, TRAF1, SLC35F6, ZNF446, IREB2, DDX10, AIMP2, ZYX, GPR156, RARA, CEP350, TMEM187, NFKB1, PARS2, CDKL5,
DOP1B, EIF4ENIF1, FOXJ3, FBXO32, INTS5, KLHL20, FOXK1, VSNL1, HMGCR, CCDC51, GTF3C4, MAD2L1BP, TBC1D10A, PGBD5, SUV39H1, ANGPT4, IWS1, WDR81, METTL1, AVPI1, IL10RA, CREB3L2, ZNF263, FEM1B, TIAM1,
CDYL, ZNF830, RBBP5, SH3PXD2B, PLEKHM3, TTI2, DHDDS, LENG1, ZNF48, FAM78A, POLR2A, GIT2, WDR37, TOPBP1, ZFYVE1, PALB2, OSER1, ZNF775, ZNF398, NUAK2, E2F3, TBC1D9, CRYBG1, SUOX, DYRK1B,
HDAC4, RNF103, FAM120B, MTFR2, ZNF317, TGIF1, PPP6C, YJU2, PLEK, ZFHX2, CDK18, TOE1, VCL, YTHDF3, DOK3, MTCL2, BAHD1, THUMPD3, KIF13B, TRIM6-TRIM34, TRAM2, CCNT1, SCAF4, SAFB, CMBL,
FBXL12, CYTH1, KAT6B, IPO11, PDGFC, PAFAH1B2, CTDP1, ZNF865, MB21D2, TPGS1, SRSF4, NFRKB, GOLPH3, BMS1, MICB, NEU3, USP27X, TCF20, CENPL, JARID2, SLC36A1, GREB1, XKR8, SPSB1, TLK2,
NME4, MCM9, SNN, PRMT2IP, PEX12, RANBP9, KLHL12, ZNF574, NLRX1, PPM1H, GRWD1, MAVS, STK10, CNOT10, PRKAG2, ABCF3, MBIP, TBP, TIGD5, YTHDF2, INTS14, STX11, NOL9, ZNF133, ZZEF1,
TRIM23, NFYC, CSNK1D, IP6K1, ZNF503, RIOK2, GTPBP4, CDC42EP4, VIRMA, THAP7, TDP2, C16orf54, LRRC47, DDX28, POLR1D, PROC, CIPC, CLASRP, ZNF217, STBD1, PCYT1A, CRKL, POM121, IRF2, CTCF,
CUL4A, ZCCHC14, TIGAR, TK2, PRR5, GIMAP5, MID1IP1, FBXO11, BTRC, TIPE1, KDM3A, DDX20, FRMD4A, PCLO, SERTAD3, TRIM11, LEO1, FLCN, TLR6, KLHL21, SNX33, ITPKB, DNAJC14, PATZ1, POP7,
PHF13, KLF11, MOGAT2, C11orf68, POLDIP3, C8orf58, DEPTOR, SNRK, ZFAND5, GTF3C5, KCNE3, LYPD1, PAPOLG, TUBA1C, XPC, SMAD7, SETD1B, RNF145, SEPTIN9, GOLIM4, TBC1D10B, PSMD12, SEH1L, FITM2, VPS18,
PPP1R37, TXNL1, RSL1D1, TSHZ1, IL17RA, CKAP2, ARID2, OSBP, UBIAD1, TOGARAM1, NUP85, TSC22D2, FEN1, GTF2B, LSG1, ZCCHC24, MED8, LZTS2, ZNF784, DDX27, TMEM69, ZC3H13, SPTAN1, SIRT6, ETV6,
PUS3, APEX2, BBS12, KCTD21, TXNDC11, PLCL2, TRIM21, ILKAP, TNFRSF1A, POLR1B, CYTH4, C14orf119, KLHL26, PSME4, TAOK2, SFMBT2, DIRAS1, HMG20A, TRMT44, GPANK1, HERC2, TMEM266, GAPVD1, DCAF4, FICD,
PIP4K2A, NUP153, PER2, FBXO28, CNOT11, UBR2, CDC5L, TSSC4, RBM4B, TNFRSF10C, EFNB1, MON1B, COA7, MARCHF1, ZNF76, MAML1, MTMR3, PLB1, EIF2AK3, OTUB2, RIN1, UBR5, ATP6V0D2, AKAP1, TMEM102,
BAG4, LRRC8C, TRIM65, PIK3CG, CREBBP, COQ7, PHLPP1, AFF1, RABIF, PRDM11, NFKBIE, ACTR5, TUBB6, NOL11, TAB1, CSRNP2, RREB1, KDM6A, MTMR4, POLH, SRPK2, GRAMD4, ABL1, ZNF628, UBE2J2,
RBM12, CHST10, RUNDC1, C6orf89, ETV3, RBM28, SYT1, SMARCAL1, WIPF2, UBE3A, MRPL36, KAT14, TTC28, SEC24A, OSBPL11, HECTD3, SCAF8, EFR3B, TRIM13, PPME1, RAB14, NHSL1, NPPC, COIL, PAQR8,
CUL3, WDR43, HMGXB4, CCR1, SAP30BP, JAGN1, KDM2B, SETX, MRPS22, NOB1, RUBCN, EPB41L1, ZNFX1, PSMG2, NFKBID, ZFAT, NCOA5, SLC29A3, COG8, ARHGEF3, TBCCD1, UTP11, TSR1, TMEM39A, TRMT10C,
VANGL1, TRMT2A, RAB7B, AMOTL1, KMT2D, PDIK1L, MRPL9, DDX52, WHAMM, SYNJ1, CHSY1, FDXACB1, TP53RK, UVRAG, RTN4R, MGAT5B, STX6, MRM2, LETM1, VAPB, PRIM2, OVCA2, KIF21B, ARID4A, NRF1,
TOMM70, CHAF1B, KIAA0513, GMEB1, ASMTL, ARHGAP22, ZSWIM6, CXCR1, SUPT20H, DNMBP, TRIM26, SPATA2L, ACOT4, CCDC174, INPP4A, HOMEZ, ZBED4, RNF38, PDHX, ELF4, MIURF, RAMAC, DLGAP4, DIP2B, TNRC18,
SAYSD1, RNF4, ASXL1, SIN3A, ATXN7L3B, MVB12B, RHOF, FOXD2, CSRNP1, GNL2, POLM, RNF113A, PLAGL2, CDK7, MTM1, EAPP, SPTLC2, MFAP1, HMGCS1, MRPS2, GRAMD1B, TTPAL, ZNF362, SMN2, CCDC74B,
GMEB2, TUT1, PTRH2, DCAF1, TRIM38, ZC3H4, SRGAP2, PDGFB, RBM14-RBM4, CDYL2, CDC34, ZGPAT, VAPA, MIER2, MTMR14, RNF34, RASA3, NDEL1, MTERF1, GPR65, UBTF, TNS1, ELL2, E2F6, MAPRE2,
DPF2, RANBP3, UNK, SQLE, SMG8, ANKHD1, ZNF747, RAB5A, USP38, ITGB5, IRGQ, RIPOR1, KLHL6, PPP6R3, KCTD6, RAB1A, BAZ1B, NCKAP5L, CNOT4, EAF1, KANSL2, LONRF1, HJURP, ARHGAP31, UBR3,
SLC35E3, NDUFV3, GGNBP2, DUSP7, INTS15, PEX11B, ZFPM1, DNAJB5, ZNF670, YTHDF1, CD83, CHD6, FOSL2, MRPS31, PGPEP1, MAPK7, FBXO41, ATXN7L2, RIOX1, FAM53B, B3GNT2, TEC, CNOT9, MYL9, DNAJC5,
PHETA2, SECISBP2L, PLEKHA2, ALOX15, TNS3, ZHX3, ZNF366, NECTIN4, PHACTR4, DIPK1A, KANK1, SASH3, FRS2, FCHO2, CSTF2T, MGRN1, ZBTB33, CLK3, ARHGAP30, BORCS6, TRIM16, RAB12, GFOD2, SRRD, GSTM2,
SIK2, TGFBRAP1, RNASEH1, ZNF786, SUSD6, NOTCH2, DSTYK, PIK3C3, NAIF1, HEATR5B, PUSL1, ANKRD40, ZBTB46, FN3K, NR3C1, SMURF1, KDM8, CBFA2T2, ANKS1A, C1orf226, ARHGEF11, KANSL1, TRIM27, REL, METAP1,
AVL9, TSLIG3B, URB2, ZNF746, SLC16A6, PHETA1, USP32, SDE2, RBL1, JMJD1C, IST1, RFX7, MARS2, ARHGEF7, REST, ZNF689, TBK1, NKRF, ARMC1, SMARCA2, PKD1L3, EIF2B4, TMEM217, MACROH2A2, TIGD6,
SPECC1, LATS1, VIPAS39, ZNF2, ZNF629, SLC66A1, QTRT2, RSBN1, AXIN2, PYM1, PLIN2, DEDD2, CLTC, TPCN2, KDM5A, PISD, PRXL2B, BLM, HS6ST1, URGCP, RCSD1, NXT1, RIPK1, CLASP1, PEAK1,
PBDC1, IRF2BP2, ASB6, TP53BP1, VPS33A, ATXN1L, CRTC3, SOX13, TSKU, MYT1, EPC1, ARID5A, STRIP1, PEX13, VPS37A, TEF, OTULIN, PABIR1, MINDY1, PROSER1, WDR33, TRIP11, NIFK, KIFBP, U2AF1,
SYF2, TP53BP2, PADI2, AHR, TICAM1, CRCP, PALM2AKAP2, SNIP1, MICAL3, RING1, DHX57, SRP68, ZBTB45, USP30, KLF9, ZMIZ1, HCCS, ZNF71, GIMAP4, PER1, SLC25A12, ARHGAP20, RIMOC1, KIAA0319, GATAD2A,
DYNC1LI1, WDR26, KLHL36, ADNP2, ERICH5, CARD16, KIAA0232, CDV3, KMT5A, MBD4, TJP2, GINS3, TAF3, PELO, OVOL1, FOXP1, NR4A3, NFATC1, GEMIN5, AKAP13, SH3RF3, RGS12, UTP20, CSNK2A2, UBLCP1,
USP2, HMCN1, VMAC, ZNF787, ZNF649, RBM15B, SRC, MED22, MON1A, IL16, PROX2, DAB2, THAP4, UBR7, TNFSF14, TBC1D8, CDCA4, RIOK1, SEC14L1, TMEM201, ATF7IP, RPP38, ABHD17B, TUSC1, ERCC5,
MED18, WDR75, JRK, FHIP1B, TMEM186, ELFN2, SOX4, NCOA3, ARIH1, SLC20A1, PROSER2, ZBTB5, SPATA2, WDR36, ARID1A, RAB35, CDK12, TXLNA, BICRAL, ZNF691, ZBTB7A, CARD6, ECD, BEND5, INIP,
ATP1B1, IRAK2, BRF2, BCLAF1, ZC3H10, PDE4B, PIAS4, CFAP184, TNRC6B, BTBD9, NHLRC1, PLPP6, GRSF1, RPTOR, LTV1, MACO1, MYO9B, BMF, CCDC127, BCL2L1, MRPL10, TRAK1, RBM5, FMO4, SEC24B,
TBX21, MAP2K3, TARDBP, ATF7, TMEM51, GLE1, BTBD7, SWAP70, MLXIPL, COLEC12, LARP4, PWP1, AEN, TMEM121B, MTMR12, ZNHIT6, GNE, PAFAH1B1, TYW1, DIP2C, SNX20, PPP2R3A, TNFRSF21, ASXL2, MAP3K14,
RELT, TOP3A, NFKBIL1, CTU1, FBXO38, SHQ1, GPATCH8, CHIC2, ZNF207, RABEP2, MAP3K3, CCDC12, TRAPPC10, PRG2, ADCY8, PPP1R10, TRIM4, THADA, RAB9A, COX10, TMEM11, BCL11A, PRMT6, RBMXL1, HMOX1,
SPRY2, ZFYVE26, CCSER2, EMSY, NLN, POGK, PACSIN2, LHFPL2, CTTNBP2NL, DTD1, UBASH3B, KLHL18, NUFIP1, RAB40C, ZNF778, RELB, ATXN7L1, RAP1GAP2, ZNF777, NRROS, UBE2H, CASS4, FAM53C, ARHGAP25, LRFN3,
SLC7A8, UBQLN2, MTMR10, RBM22, KCNK13, VPS53, RBM38, PPP2R5E, TBC1D30, EED, TIMM10B, ADNP, ZBTB24, SNW1, BAZ1A, N4BP1, PXDC1, CXXC5, ESS2, MAPK1IP1L, EIF4B, NAA30, TECPR2, PAQR4, UTP6,
RNF115, PRRC1, ZFPL1, TEAD4, ARMC6, UMPS, PLAGL1, ARF6, BFAR, POLR3A, ZNF668, TTC4, TOR4A, MRPL15, OSGIN2, MRPS27, MADD, NCK2, BUB3, MAU2, AKIRIN2, RAPH1, MAMLD1, DHX35, DAGLA,
MYD88, IRS2, TRAF6, IPPK, NUP62, TRA2B, VWCE, FRMD8, MUL1, MALSU1, MAP3K11, AMMECR1L, YWHAG, VPS72, NOP16, MRPS18A, ZNF174, STX18, SFSWAP, ANAPC7, ACTR8, ARHGEF18, ATOSB, WBP1L, SWSAP1,
LPAR1, HERC1, MTMR1, HIVEP1, PDPK1, TRIM35, SLC1A7, YLPM1, ARHGAP9, STAM, DDX42, CHD8, MOB2, WAC, FIP1L1, C7orf25, FBXL19, AMZ1, SNX2, SON, AHDC1, BYSL, GID8, CDC27, RAB20,
TLNRD1, EMC8, MED27, PHLDB2, NELFA, ZNF212, NSUN2, TRIM3, ARHGEF2, PHAF1, ZNF473, KDM5B, TRAPPC12, HAUS8, PTBP3, FBXW11, MTHFR, WDR91, ZNF282, LIX1, C1orf198, TREML1, UBAP2, CUL2, CTR9,
LIMS2, TFG, POLR2B, TRMT6, DENND4C, SEC23IP, EXOSC10, KAT7, EGLN2, NACC1, ZBTB21, TEX10, TSPAN14, AGFG1, KBTBD2, HDHD3, KATNA1, DNAJC30, RFX1, UTP3, CLIC6, MCPH1, UTP14A, ADPRS, STRN3,
RTF1, AKAP8, NFX1, ITGA3, FBXW8, ZBTB17, RNF122, APPBP2, THRAP3, ZNF697, DHX32, RBMS1, PFKFB3, RRP36, FLII, MAP2K7, TBC1D22B, SACK1G, ASIC1, UBTD2, DENND2B, MED6, CSTF1, BNIP2, ZDHHC14,
MAP7, MYO10, NOL6, RUSC2, GOLGA3, DCLK2, C5orf22, MCU, TMEM86A, YTHDC1, RNF25, NCOA6, ARFGAP1, NHSL2, AP5S1, STK24, MYO1E, TECPR1, PEX14, TGIF2, LCP2, DEPDC5, PARP2, RCL1, PALLD,
TEX2, ZBTB7C, ZNF341, ZNF18, PRR12, RNF216, PPM1D, LORICRIN, CAMSAP1, TP53INP2, DCP1A, SMAD5, METRNL, TUBA1A, SMC3, CHAF1A, GATAD2B, NR1H3, DHRS11, ZBTB22, LARP4B, MRPS23, ATG16L1, RBM23, GTF2IRD1,
RPRD1B, TRIP4, TTC27, QRICH1, ZNF319, TUBB4A, EHF, KAT5, GOLGA8B, KLHL25, MEF2D, ZMYND8, KLHL42, CRK, KCTD1, TSLIG3A, AMBRA1, RRP1B, ARMC7, C6orf47, TXNRD1, MOB3A, FARS2, ZRANB1, ZNF394,
KCTD10, TEFM, MVK, ZNF92, EHMT1, TJAP1, PPP1R8, PHC2, RASGEF1B, GASK1B, VMA12, GSK3B, UTP23, ANKRD17, ZNF142, SFPQ, PHF20, SSH2, OSGIN1, MYCL, DTX4, IRF2BP1, ZBED1, FOXK2, ZNF407,
PITPNB, ZBTB47, KPNA2, CRNKL1, WDR7, KDM4A, TANGO6, HMOX2, MRPS30, CYTH3, ALDH1B1, EHHADH, PTPN1, UBE2O, ACBD3, SNX30, RBM4, SRSF1, PTPN6, PRKCD, RTL6, GTF3C3, RAB11FIP1, MMAB, NOA1,
PDE12, NGDN, NUP155, MXD4, PIP5K1A, PI4K2A, SESN2, ZNF496, NATD1, ENTREP1, DOLK, DDIT4L, ARHGAP26, RASAL2, PPP1R3B, PPIL4, FBXO21, EPDR1, DDI2, DIMT1, UBE2G1, CHMP7, ATG101, TASL, FBXO34,
CACUL1, ZNF710, ACIN1, MRPL39, TINF2, DDIT3, AHCTF1, PSMG1, ASH2L, TRIO, MOB3B, MOGAT1, VWF, POLD3, CDC25A, GAB2, MTF2, TRIM24, NOM1, TNIK, COMMD5, FGD5, SETD5, PMM2, TUBGCP3,
VGLL4, RAB36, SH2B3, PHF23, PHACTR1, SART3, SIDT1, KLF16, SCYL1, ZKSCAN2, TMEM185B, ZNF438, ZFP64, CYRIA, CIAO3, SPRED2, LRCH3, PUM1, KEAP1, FBXL3, DHX33, ZNRF3, AXIN1, CHERP, TBC1D14,
BHLHE40, PIAS1, ZC3H18, PRDM2, CIMAP1C, KLF13, EDC3, ACOT9, IFNGR1, C2CD2, PCSK6, PICALM, DYNC2H1, LANCL2, SIMC1, SPPL2A, SETD1A, USP15, IBA57, DAPK1, TBC1D25, PARN, ZNF281, MED17, PDCL,
TLR1, MKRN2, ENTPD7, NRBP1, ZC3H14, FOXJ2, PXDN, BLOC1S3, MRPL44, ZNF672, RHOBTB1, MAML3, HMGXB3, ADARB1, RAPGEF2, TTK, MRPS17, TADA2B, RIMS3, HES2, SLC35C1, ING3, ETV5, PGRMC2, RALGAPB,
TAF6L, CDK5RAP1, PYDC1, METTL2A, ZNF318, PPP2CA, PI4KB, CCNK, LUZP1, NCK1, OPA3, DTX2, DEPP1, PPP3R1, UTP15, IQGAP3, CCDC87, RAB2A, PODN, MAFK, ZNF564, NUDT16, SRCAP, MED13, CTNNB1,
MYOZ1, SRP19, INO80, C1orf50, SYNGAP1, ZNF561, RNF125, PPP4R2, BNIP1, DNAJA2, ADAT3, MYC, CCAR2, CNOT6L, TLE3, PPAN-P2RY11, ARFGAP2, MED9, IGSF10, SETDB1, SEPHS2, SRSF5, ERC1, UIMC1, RCAN3,
TBC1D20, LRRC42, THEMIS2, MTRES1, ZNF581, NUDT19, FBXO42, MLXIP, SH3GL1, SOS2, USP54, ZNF579, LIPT2, COG2, TNFRSF10B, SRSF3, RBM47, NUDCD3, ORAI3, FUT8, RAP2B, PLEKHM1, MAP3K1, GNL3, THAP11,
BICRA, PIK3R5, ZNF687, TUT7, MRPL46, FBXL14, MRM3, FAM110A, CWC22, MRFAP1L1, PPP3CC, ATP13A2, FOXO3, FAF2, DAXX, DHX36, PLEKHF2, CDC23, NUP98, PATL1, MIOS, PGAM5, ZNF3, DCP1B, TRIM8,
BCAR1, AREL1, MLLT1, PTPN9, PKNOX1, LRRC8D, FMN1, SNAP47, LSM12, PHAX, HAPSTR1, SGMS1, TRIP6, RTL10, BAG3, XBP1, UTP18, APLN, IRF5, ASAP1, LEMD3, MANBAL, GCLC, CCDC59

Study: GSE235390
